Gene set: icSARA deltaORF6_36Hour_23365422_GSE33267
Species: Homo sapiens
Database: Harmonizome dataset GEO Signatures of Differentially Expressed Genes for Viral Infections
Study: GSE33267
Link: http://www.ncbi.nlm.nih.gov/geo/query/acc.cgi?acc=GSE33267
Set type: virus perturbation
Association: gene-virus associations by differential expression of gene following viral infection
Measurement: gene expression by microarray

Increased expression (300):
CAP2, TMEM26, STAMBPL1, LINC02897, EWSAT1, AP5B1, PTX3, IFIT3, PVRIG, HEMK2, RHEBL1, MEF2C, ARHGAP45, ABCA5, ANKLE1, FLOT2, CCDC166, RNASE10, GSTM5, STARD4, DDX19A, GNL3, RUSF1, PHTF2, QPCTL,
PRKAB1, SNX19, LSG1, PABPN1L, C9orf40, IFNAR2, COL21A1, MT2A, PRIM2, RNPEP, MAPK10, OR2M4, THY1, UCHL1, THBS1, BACE1, ZNF668, ALG2, SLC23A1, SLC16A9, TMEM154, TMEM196, PRMT2, FAAH2, CYP4X1,
HLA-DPA1, CHRM2, LDLRAD1, ABHD14B, VIP, FLRT3, SAMD7, HOXC4, IFT172, ADGRF1, MAP3K15, HEMGN, REPS2, TCL1A, NPAS1, OR11L1, IL17B, ACRV1, PRR11, TJP3, GPC5, HOXC10, WDR72, ZNF79, HSD17B10,
SOX7, SMTNL2, SIGMAR1, ENO2, RDH16, NAPEPLD, EXOSC1, SLC2A6, TMEM109, SLC19A1, C22orf31, EPCIP, ZBTB7A, MYL12A, ZNF70, GTPBP3, ANKRD23, ART3, HRH1, SIPA1, BNIP3, MYO5B, POLR2F, RHOD, MYMK,
AP2B1, PLD6, CENPO, TFAP2D, KCNJ2, FOXN3, CD274, CA1, STX6, EFCAB11, ADM2, OXSM, MBD3L1, RBM26, TNFSF14, BMP2, IFT56, POU2F3, NLRP12, KLC4, KLF4, PPEF2, LOC100131581, KRABD3, TLR2,
APOA5, ITIH4, ZNF280B, ORC6, CORO1B, WAPL, TCF25, NOL6, TUT1, RILPL2, CNOT8, ARMC10, XKR4, LONP1, STK11IP, VCL, LRRC52, IL6, FOXB1, PAFAH1B2, NOTO, KBTBD6, CCT8L2, SLC45A3, TMED9,
ADORA3, SMOC2, OR5L1, MFSD8, CRELD2, DIP2C, ZNF568, BLK, CFAP300, ITPRIPL2, TRIM66, PDCD5, FIGLA, CDK11A, B3GALNT2, DYNC1LI1, ANKRD40, AXL, SSTR2, SIGLEC6, LOC643623, PLAGL1, IL15RA, NCR2, FCHSD2,
PRDX6, NR4A1, BCAR1, CRYBA1, ZNF197, YY1, C18orf54, ZNF761, MDN1, GPR15, PARD3, GLUL, OR8D4, HARBI1, ART5, NECAP2, DNMT3L, SLC4A4, POLD4, PPIB, CRYBA2, EIPR1, DACH2, TP53I3, SCNN1D,
CNOT12, MOB3A, MIDEAS, ZC3H15, TMEM121, UBQLN2, SOX3, RAB39B, SPON1, HDHD3, TMX3, PCDHGA8, KIF2C, HSPB9, ELAC2, CSN1S1, CDC50B, FRAS1, ZC3H7A, PSENEN, TIPE3, ZC3H12C, VAX2, MRGPRG, WASHC1,
PGA3, PTPN23, PRR14L, MRPL58, PGC, GYG1, PPP1R1C, SYBU, C1orf53, SLC44A2, C2orf81, STAU1, ZNF19, AGFG2, SCLT1, KISS1R, PMS2P4, FAM151B, TCIM, UBE2NL, CCNP, ABCA1, SCGB1A1, PPP2R2A, HIC2,
H2BW2, DUSP8, PMPCA, CRIP2, RBBP9, TRIM14, SKP1, XAF1, SVOP, CYP11A1, RUVBL2, SNX11, EPS15L1, KCTD19, ENO4, PSD, NDUFV2, TMEM88, VRK2, GALNT9, ZNF334, ATF7IP, FGD4, IRAK2, ACMSD,
C1orf226, IFT80, PER2, GUSB, FAM193A, ZSWIM6, ATP2B4, SSTR3, BCL7C, EFHC1, PLLP, IRX2, SMAD2, FOXRED2, LIN54, NSUN7, RPS6, PLPP1, ST8SIA6, TNFRSF25, ZNF564, HSH2D, GTF2E2, SAMD9L, ZNF473CR

Decreased expression (300):
NDUFB4, WDR90, OC90, WNT7A, COL5A1, H4C5, HDIP1, TRAPPC10, RNF170, SLC16A5, CHST2, PRR23A, SLC52A2, MTNR1A, CFAP47, C2CD2L, TRIM24, DPM3, UBL7, STXBP2, PSMD2, SCD, CABP5, CDC34, RPLP2,
PRR7, PHF5A, TIRAP, PCK2, CD46, UCN2, DDN, HAGH, LOC100129361, IL7, CDC25C, COX6B1, LUZP2, DDOST, CHCT1, SLC41A3, CPXM2, HBP1, LOC728637, LOC100288152, ASAP2, OR5L2, TTC34, AMD1, LOC100130051,
RAD51C, STPG3, FA2H, ZNF621, ANGPT2, FERD3L, ZNF264, LOC441052, KYNU, IFT57, NDST2, E2F4, PAEP, ADRA2B, METTL16, DCDC2, MPP4, SCN1A, ABHD1, NDRG3, KDM8, TMIGD1, MUC1, AP1G2, LRRC40,
HAO2, PDGFRL, MAPK11, C3AR1, TBCD, SELE, LAMB1, SF3B2, ZNF670, OXGR1, MLST8, OR1C1, MIR4453HG, SFPQ, CDC27, P2RY12, AADAT, EXOSC9, VCF2, RPSAP52, WNK1, MOCS1, PPM1M, AURKA, AMBN,
RAMP1, BCL7A, NEU4, BLOC1S1, EML1, FOXO1, SPATA25, TASL, CIAO2B, HEBP1, YIF1B, GMEB2, RCN1, SAMD4A, MRPS27, OSGEPL1, C11orf68, ARF5, TIPE1, BMP10, SEMA6D, ERGIC3, GBP4, BPIFB1, CRLF1,
C17orf67, OSR1, MTHFS, CCNG1, STAU2, MUC2, ZIK1, DPAGT1, UCP2, ANAPC15, LINC02249, GABRR1, MFNG, LOC727944, HSFY1, EBI3, CCL25, BOLA3-DT, WDR7, FBXO25, TP53I13, UBE2N, USB1, GABBR2, ANK1,
CALR, CDK2, PIGX, MPC1, LRCH2, DNAJC28, LOC100287166, SDK1, GFUS, EPM2AIP1, RRP12, MLYCD, BMP3, SLC39A3, UGT1A8, NUAK2, MCCC2, SS18L1, SEC24A, RAP2C, NUDT19, MMP16, OR1G1, BRK1, COPB1,
APOBEC3C, MED29, VPS53, ALKBH2, TMEM191B, TGM5, ULBP2, NPM1P7, BLOC1S4, FDCSP, AADAC, SLC27A3, S100A2, LPAR2, NDUFS2, FBXO27, ALKBH6, ARL11, AIG1, TOP6BL, TMEM169, PEMT, CCP110, ABHD10, NR1I2,
ANKRD11, ZFP14, NDUFAF7, HOXB6, PRKAR2B, ADH1C, PCBD2, DIO3, PGLYRP1, C9, LOC285628, ITPRIP, NCAN, TOB1, NXPH1, F2, DANCR, FNTA, ENHO, DDX11, LDAH, AQP11, EMC1, MSRB1, KRT18,
GUSBP4, SERHL2, SNX17, ZNF81, CERK, CASC3, TMEM71, TMEM248, FBXO36, KIF17, ZFP92, GAL3ST4, SERINC2, MAT2B, FCGR1A, DZIP1L, ADRA2C, UBA3, LOC221946, TTC9C, REXO2, HMG20B, THYN1, HESX1, ADH5,
OPRM1, GSTA4, KCNG1, HMGN2, TIMM8A, TTK, PIGZ, PABPC4, BMPR1A, TBC1D21, SCN2A, CHPF, TMSB15B, MEDAG, RPS6KC1, PSG1, COX6A2, PILRB, LOC91450, SYAP1, TRDMT1, CLN6, MRPL11, TXLNB, MARCHF8,
PDE7A, CCT7, MTBP, SH3BGRL, COMTD1, CRLF3, SRM, GET3, PINX1, ARHGEF11, PTER, LAMTOR2, CPN2, RNF180, RAB3C, NDUFS7, SPTA1, ACE, F8, CHD5, RRN3P1, TRPV1, TEKT4, HNRNPC, FAAP20
